Organism: Homo sapiens
Source: Harmonizome dataset Tahoe Therapeutics Tahoe 100M Perturbation Atlas
Set type: drug perturbation
Association: gene-drug perturbation associations by differential expression of gene following drug perturbation
Measurement: gene expression by RNA-seq

Increased expression (100):
- FLNB (filamin B)
- TRIO (trio Rho guanine nucleotide exchange factor)
- MEF2A (myocyte enhancer factor 2A)
- PHLDB2 (pleckstrin homology like domain family B member 2)
- ITGA6 (integrin subunit alpha 6)
- IGF2 (insulin like growth factor 2)
- OGA (O-GlcNAcase)
- PODXL (podocalyxin like)
- ITGA2 (integrin subunit alpha 2)
- CLU (clusterin)
- ANKRD33B (ankyrin repeat domain 33B)
- ITCH (itchy E3 ubiquitin protein ligase)
- FOXO1 (forkhead box O1)
- MYOF (myoferlin)
- PLAT (plasminogen activator, tissue type)
- HSD17B2 (hydroxysteroid 17-beta dehydrogenase 2)
- RICTOR (RPTOR independent companion of MTOR complex 2)
- KIAA1217 (KIAA1217)
- BZW1 (basic leucine zipper and W2 domains 1)
- ANLN (anillin, actin binding protein)
- KRT6A (keratin 6A)
- PGK1 (phosphoglycerate kinase 1)
- SPAG9 (sperm associated antigen 9)
- BCL2L1 (BCL2 like 1)
- RIN2 (Ras and Rab interactor 2)
- PRELID2 (PRELI domain containing 2)
- NAMPT (nicotinamide phosphoribosyltransferase)
- ATP1B1 (ATPase Na+/K+ transporting subunit beta 1)
- CUL4B (cullin 4B)
- NEK7 (NIMA related kinase 7)
- STC1 (stanniocalcin 1)
- NRG1 (neuregulin 1)
- MINDY2 (MINDY lysine 48 deubiquitinase 2)
- ZNF292 (zinc finger protein 292)
- PTMA (prothymosin alpha)
- NFAT5 (nuclear factor of activated T cells 5)
- KDM6A (lysine demethylase 6A)
- RBM39 (RNA binding motif protein 39)
- VCL (vinculin)
- ARHGAP29 (Rho GTPase activating protein 29)
- NCOA3 (nuclear receptor coactivator 3)
- HELZ (helicase with zinc finger)
- PDK3 (pyruvate dehydrogenase kinase 3)
- LNPEP (leucyl and cystinyl aminopeptidase)
- HERC3 (HECT and RLD domain containing E3 ubiquitin protein ligase 3)
- ARGLU1 (arginine and glutamate rich 1)
- MYO10 (myosin X)
- ADAMTS16 (ADAM metallopeptidase with thrombospondin type 1 motif 16)
- ITGB1 (integrin subunit beta 1)
- KLF7 (KLF transcription factor 7)
- EHF (ETS homologous factor)
- GOLGA4 (golgin A4)
- KMT2E (lysine methyltransferase 2E (inactive))
- SAMD9 (sterile alpha motif domain containing 9)
- FN1 (fibronectin 1)
- LUC7L3 (LUC7 like 3 pre-mRNA splicing factor)
- ARL6IP1 (ARL6 interacting reticulophagy regulator 1)
- SLC6A6 (solute carrier family 6 member 6)
- PNISR (PNN interacting serine and arginine rich protein)
- ARFGEF2 (ARF guanine nucleotide exchange factor 2)
- NAP1L1 (nucleosome assembly protein 1 like 1)
- LAMC1 (laminin subunit gamma 1)
- PTPRJ (protein tyrosine phosphatase receptor type J)
- SLMAP (sarcolemma associated protein)
- EMP1 (epithelial membrane protein 1)
- FHIP1A (FHF complex subunit HOOK interacting protein 1A)
- BNIP3L (BCL2 interacting protein 3 like)
- RAB6A (RAB6A, member RAS oncogene family)
- KDM3A (lysine demethylase 3A)
- PDGFB (platelet derived growth factor subunit B)
- YWHAZ (tyrosine 3-monooxygenase/tryptophan 5-monooxygenase activation protein zeta)
- ETS1 (ETS proto-oncogene 1, transcription factor)
- ARRDC3 (arrestin domain containing 3)
- PTTG1IP (PTTG1 interacting protein)
- TM9SF2 (transmembrane 9 superfamily member 2)
- SKIC3 (SKI3 subunit of superkiller complex)
- RAP1B (RAP1B, member of RAS oncogene family)
- TOP2A (DNA topoisomerase II alpha)
- BIRC2 (baculoviral IAP repeat containing 2)
- NUP58 (nucleoporin 58)
- ZEB1 (zinc finger E-box binding homeobox 1)
- BHLHE40 (basic helix-loop-helix family member e40)
- YEATS2 (YEATS domain containing 2)
- LRRFIP2 (LRR binding FLII interacting protein 2)
- SLK (STE20 like kinase)
- SBF2 (SET binding factor 2)
- DOCK5 (dedicator of cytokinesis 5)
- LGR4 (leucine rich repeat containing G protein-coupled receptor 4)
- NR3C1 (nuclear receptor subfamily 3 group C member 1)
- PTPN13 (protein tyrosine phosphatase non-receptor type 13)
- CAVIN1 (caveolae associated protein 1)
- LIMA1 (LIM domain and actin binding 1)
- PLEKHA1 (pleckstrin homology domain containing A1)
- AP3B1 (adaptor related protein complex 3 subunit beta 1)
- GPRC5A (G protein-coupled receptor class C group 5 member A)
- FUT8 (fucosyltransferase 8)
- RBPJ (recombination signal binding protein for immunoglobulin kappa J region)
- C4BPB (complement component 4 binding protein beta)
- PHF21A (PHD finger protein 21A)
- PDGFA (platelet derived growth factor subunit A)

Decreased expression (100):
POTEF, LMO7, GAPDH, FTH1, NDRG1, LOC112694756, LDHA, HLA-B, HSPA5, PDE4D, HSP90B1, ZSWIM6, MT2A, TMSB10, INTS6, FTL, SCD, TXNIP, PALM2AKAP2, PPDPF, KCNMA1, HLA-A, UBC, CD44, B2M,
RPLP1, TGM2, YBX1, HERC4, GRB10, HSPG2, DPYD, EGFR, SLC35F3, ANO1, GBE1, NFATC2, HM13, HSP90AA1, SULF2, PCDH1, RAI14, TAPBP, NAV2, IFITM3, PLEC, IARS1, RPS13, WARS1, N4BP2L2,
VEGFA, HLA-E, CANX, IFITM1, GNB1, CDK6, MCL1, IFI6, OSMR, ENO2, SLCO4A1, DIAPH1, RABGAP1L, SETX, LAMA5, APLP2, LRP1B, SDHA, PSMA7, S100A9, ZFP36L1, DDX60, EXT1, RPL5, EGR1,
CALB1, MARCKS, HSPA9, PDLIM5, ALCAM, KRT14, IFI44L, RPL23, AGAP1, TPM3, EIF4G3, CALR, PYGL, PKM, HIVEP2, RPL36, ATP2B1, RPL35A, EFNA5, MSN, SHC1, LRRFIP1, RALY, RPS19, TINAGL1

Set: Cytarabine_Hs 766T
Cytarabine perturbation in Hs 766T cell line (Tahoe Therapeutics)
